# LJP008 HA1E 24H-I-BET-3.33

Organism: Homo sapiens
Source: Enrichr library LINCS L1000 Chem Pert
Set type: genes differentially expressed after treatment with a drug or compound
Resource: https://clue.io/

Up-regulated or higher (90):
- GULP1 (GULP PTB domain containing engulfment adaptor 1)
- SLC11A2 (solute carrier family 11 member 2)
- GOLGA8H (golgin A8 family member H)
- ZNF331 (zinc finger protein 331)
- PPP3CA (protein phosphatase 3 catalytic subunit alpha)
- TM7SF2 (transmembrane 7 superfamily member 2)
- EPHX1 (epoxide hydrolase 1)
- AKR1C3 (aldo-keto reductase family 1 member C3)
- TXNRD1 (thioredoxin reductase 1)
- TPD52L1 (TPD52 like 1)
- ASMTL (acetylserotonin O-methyltransferase like)
- PLA2G15 (phospholipase A2 group XV)
- TGFBR3 (transforming growth factor beta receptor 3)
- ORM1 (orosomucoid 1)
- SEPTIN10 (septin 10)
- SPAG6 (sperm associated antigen 6)
- AP3D1 (adaptor related protein complex 3 subunit delta 1)
- GRAMD2B (GRAM domain containing 2B)
- KIF2C (kinesin family member 2C)
- TUBB2B (tubulin beta 2B class IIb)
- HOXA5 (homeobox A5)
- ADH1B (alcohol dehydrogenase 1B (class I), beta polypeptide)
- RPS6KA1 (ribosomal protein S6 kinase A1)
- STAP2 (signal transducing adaptor family member 2)
- GSDME (gasdermin E)
- TFF3 (trefoil factor 3)
- H2BC12 (H2B clustered histone 12)
- GEM (GTP binding protein overexpressed in skeletal muscle)
- CITED2 (Cbp/p300 interacting transactivator with ED-rich tail 2)
- MAP1B (microtubule associated protein 1B)
- FHL1 (four and a half LIM domains 1)
- H1-2 (H1.2 linker histone, cluster member)
- SAT1 (spermidine/spermine N1-acetyltransferase 1)
- SCGB2A1 (secretoglobin family 2A member 1)
- PIK3R1 (phosphoinositide-3-kinase regulatory subunit 1)
- H4C3 (H4 clustered histone 3)
- PRG2 (proteoglycan 2, pro eosinophil major basic protein)
- EZR (ezrin)
- ENPP1 (ectonucleotide pyrophosphatase/phosphodiesterase 1)
- SHC1 (SHC adaptor protein 1)
- DPP4 (dipeptidyl peptidase 4)
- NR4A2 (nuclear receptor subfamily 4 group A member 2)
- GSTZ1 (glutathione S-transferase zeta 1)
- AKR1C2 (aldo-keto reductase family 1 member C2)
- DAG1 (dystroglycan 1)
- AKR1C1 (aldo-keto reductase family 1 member C1)
- CD36 (CD36 molecule (CD36 blood group))
- MATN2 (matrilin 2)
- EPS8 (EGFR pathway substrate 8, signaling adaptor)
- TJP2 (tight junction protein 2)
- CCNG2 (cyclin G2)
- HEBP1 (heme binding protein 1)
- PEG10 (paternally expressed 10)
- PRKCZ (protein kinase C zeta)
- PLS3 (plastin 3)
- REC8 (REC8 meiotic cohesin complex component)
- EFHC1 (EF-hand domain containing 1)
- ENAH (ENAH actin regulator)
- NID1 (nidogen 1)
- C14orf132 (chromosome 14 open reading frame 132)
- REEP1 (receptor accessory protein 1)
- FYN (FYN proto-oncogene, Src family tyrosine kinase)
- PDPK1 (3-phosphoinositide dependent protein kinase 1)
- MBP (myelin basic protein)
- GNAI1 (G protein subunit alpha i1)
- FABP4 (fatty acid binding protein 4)
- SETBP1 (SET binding protein 1)
- NBPF10 (NBPF member 10)
- PRKAR2B (protein kinase cAMP-dependent type II regulatory subunit beta)
- GNA11 (G protein subunit alpha 11)
- HHEX (hematopoietically expressed homeobox)
- PLS1 (plastin 1)
- GNB5 (G protein subunit beta 5)
- PLPP1 (phospholipid phosphatase 1)
- JAK1 (Janus kinase 1)
- GAS1 (growth arrest specific 1)
- ATF3 (activating transcription factor 3)
- ID1 (inhibitor of DNA binding 1)
- HOXA10 (homeobox A10)
- IFT25 (intraflagellar transport 25)
- RPS6KA5 (ribosomal protein S6 kinase A5)
- OSR2 (odd-skipped related transciption factor 2)
- ALDH3A2 (aldehyde dehydrogenase 3 family member A2)
- DSP (desmoplakin)
- COL21A1 (collagen type XXI alpha 1 chain)
- C4BPA (complement component 4 binding protein alpha)
- STXBP1 (syntaxin binding protein 1)
- MYO6 (myosin VI)
- ZCCHC24 (zinc finger CCHC-type containing 24)
- GSTM3 (glutathione S-transferase mu 3)

Down-regulated or lower (120):
C1QB, CCL18, SELE, KLK10, TRAF1, PLBD1, CXCL8, KRT6B, BACE2, TARP, ICAM2, FOSL1, TRBC1, KRT14, NRIP3, FABP7, CALB1, CCNA2, CA12, FABP5, GBP1, F13A1, GGH, LY6D, BCAT1,
PBK, AUTS2, PLAU, CD163, VDAC1, ICAM1, DPYSL3, EIF5A, PSTPIP2, XPO7, MAP7, CRABP2, VEGFA, C1QA, DOCK10, XBP1, BGN, ARHGDIB, FXYD5, KLK6, IFRD2, EFS, GLUL, HLA-DPA1, COL1A1,
EIF5, ENC1, FKBP11, HLA-DRA, CXCL14, IGLJ3, CD59, SPRY2, ADAM12, TACSTD2, AQP3, CCL2, GBP2, TPM4, TNFAIP6, CXCL10, TM4SF1, JMJD6, SDC4, PSMB8, CFLAR, RHOBTB3, PYCR1, S100A11, LMCD1,
EGF, HMGCS2, SLC1A3, MAPK13, IGFBP3, SLC2A5, MRPS16, S100A2, PHLDA1, CYTH1, SERPINE1, DDX39A, HMGCS1, INHBA, SAMSN1, ALDH3A1, TNFAIP2, KCNN4, NETO2, PLAUR, CBR3, SLAMF8, CXCL5, AQP1, CD27,
SORBS3, IGL, AK4, SLC7A7, TPM1, VCAN, NFKBIA, CST1, TAGLN2, AZGP1, RNASE1, TMEM176B, CD74, KLK11, CXCL1, CST3, EDN1, PLTP, XIST, PI3
